Organism: Homo sapiens
Source: Harmonizome dataset Tahoe Therapeutics Tahoe 100M Perturbation Atlas
Set type: drug perturbation
Association: gene-drug perturbation associations by differential expression of gene following drug perturbation
Measurement: gene expression by RNA-seq

Increased expression (100):
LMTK2, EPS8, B4GALT5, SLC20A1, HSP90AB1, PSD3, GLS2, SPAG9, ERO1A, PPP1R15A, PTMA, NAMPT, GPCPD1, ADAM9, ABTB2, TRA2A, FXR1, YWHAZ, DST, PELI1, YWHAG, BAIAP2L1, FNDC3B, RALB, RNF145,
LRRFIP2, HSPA8, NUP58, ELF3, WAC, PPP2R2A, NCKAP1, AFDN, DYRK1A, PLEKHA1, HSPA5, MYO6, GCNT3, ACVR1, ADAM17, RNASE1, MYH9, PLEC, CTNND1, HNRNPU, ACSL3, ARHGAP26, ZEB1, STK39, RHEB,
RREB1, KDM3A, TOP1, USP3, ZNF292, MXD1, XPO1, CCNL1, OSBPL9, ARGLU1, PTPRJ, RCOR1, KDM6A, SEMA3B, STRN3, SARNP, FAM13A, LUC7L3, PUM2, AHR, ABI1, CTNNA1, CTNNB1, CD164, SPTBN1,
BHLHE40, LYZ, PTK2, GPBP1, UBR5, KDM1A, MATR3, SLMAP, STRN, UBE2G1, CAPZA2, EEF1A1, TMEM41B, ATP11B, NPTN, XPR1, RAB1A, FAR1, SLK, KMT2E, QKI, KMT2C, USP12, CNOT4, ACTR3

Decreased expression (100):
- ARPC1B (actin related protein 2/3 complex subunit 1B)
- ITGA2 (integrin subunit alpha 2)
- TMSB10 (thymosin beta 10)
- FLNB (filamin B)
- GAPDH (glyceraldehyde-3-phosphate dehydrogenase)
- EFNA5 (ephrin A5)
- NDRG1 (N-myc downstream regulated 1)
- SMURF1 (SMAD specific E3 ubiquitin protein ligase 1)
- DOCK5 (dedicator of cytokinesis 5)
- EGFR (epidermal growth factor receptor)
- AKAP12 (A-kinase anchoring protein 12)
- S100A10 (S100 calcium binding protein A10)
- VIM (vimentin)
- CD55 (CD55 molecule (Cromer blood group))
- LAMB3 (laminin subunit beta 3)
- GREB1L (GREB1 like retinoic acid receptor coactivator)
- GPRC5A (G protein-coupled receptor class C group 5 member A)
- IGFBP3 (insulin like growth factor binding protein 3)
- ARPC1A (actin related protein 2/3 complex subunit 1A)
- RABGEF1 (RAB guanine nucleotide exchange factor 1)
- ASPH (aspartate beta-hydroxylase)
- HERC4 (HECT and RLD domain containing E3 ubiquitin protein ligase 4)
- SACK1A (scaffolding CK1 anchoring protein A)
- TRRAP (transformation/transcription domain associated protein)
- MAML2 (mastermind like transcriptional coactivator 2)
- DIAPH2 (diaphanous related formin 2)
- HMGA2 (high mobility group AT-hook 2)
- RASAL2 (RAS protein activator like 2)
- EXT1 (exostosin glycosyltransferase 1)
- POTEF (POTE ankyrin domain family member F)
- ITGB1 (integrin subunit beta 1)
- DDX60L (DExD/H-box 60 like)
- SLC38A2 (solute carrier family 38 member 2)
- ANXA2 (annexin A2)
- SP100 (SP100 nuclear body protein)
- EGR1 (early growth response 1)
- THSD4 (thrombospondin type 1 domain containing 4)
- LAMA4 (laminin subunit alpha 4)
- NFAT5 (nuclear factor of activated T cells 5)
- TXNIP (thioredoxin interacting protein)
- SLC35F3 (solute carrier family 35 member F3)
- ASAP2 (ArfGAP with SH3 domain, ankyrin repeat and PH domain 2)
- LAMC2 (laminin subunit gamma 2)
- AHNAK (AHNAK nucleoprotein)
- HMGA1 (high mobility group AT-hook 1)
- VCL (vinculin)
- ZSWIM6 (zinc finger SWIM-type containing 6)
- CALM2 (calmodulin 2)
- PDE4D (phosphodiesterase 4D)
- MCL1 (MCL1 apoptosis regulator, BCL2 family member)
- ASAP1 (ArfGAP with SH3 domain, ankyrin repeat and PH domain 1)
- CLMP (CXADR like cell adhesion molecule)
- DSG2 (desmoglein 2)
- FBXO11 (F-box protein 11)
- ETS1 (ETS proto-oncogene 1, transcription factor)
- FERMT1 (FERM domain containing kindlin 1)
- F3 (coagulation factor III, tissue factor)
- NPSR1 (neuropeptide S receptor 1)
- SKAP2 (src kinase associated phosphoprotein 2)
- VCAN (versican)
- EHBP1 (EH domain binding protein 1)
- STAT1 (signal transducer and activator of transcription 1)
- RPS21 (ribosomal protein S21)
- ANTXR2 (ANTXR cell adhesion molecule 2)
- TPT1 (tumor protein, translationally-controlled 1)
- DHRS9 (dehydrogenase/reductase 9)
- DCBLD2 (discoidin, CUB and LCCL domain containing 2)
- LRRFIP1 (LRR binding FLII interacting protein 1)
- SDC4 (syndecan 4)
- MPRIP (myosin phosphatase Rho interacting protein)
- PRELID2 (PRELI domain containing 2)
- RALGPS2 (Ral GEF with PH domain and SH3 binding motif 2)
- TM4SF1 (transmembrane 4 L six family member 1)
- PRSS3 (serine protease 3)
- AKAP9 (A-kinase anchoring protein 9)
- PDLIM5 (PDZ and LIM domain 5)
- RPS13 (ribosomal protein S13)
- MYOF (myoferlin)
- OSMR (oncostatin M receptor)
- RPL35A (ribosomal protein L35a)
- SEC31A (SEC31 homolog A, COPII component)
- PITPNC1 (phosphatidylinositol transfer protein cytoplasmic 1)
- PMM2 (phosphomannomutase 2)
- RPL12 (ribosomal protein L12)
- RICTOR (RPTOR independent companion of MTOR complex 2)
- BCL2L1 (BCL2 like 1)
- UBC (ubiquitin C)
- CAPN2 (calpain 2)
- RPLP2 (ribosomal protein lateral stalk subunit P2)
- CALU (calumenin)
- SERPINB1 (serpin family B member 1)
- BCAR3 (BCAR3 adaptor protein, NSP family member)
- ARPC2 (actin related protein 2/3 complex subunit 2)
- TGM2 (transglutaminase 2)
- RPL8 (ribosomal protein L8)
- RPLP1 (ribosomal protein lateral stalk subunit P1)
- ABL2 (ABL proto-oncogene 2, non-receptor tyrosine kinase)
- KLK10 (kallikrein related peptidase 10)
- BLZF1 (basic leucine zipper nuclear factor 1)
- PTPRR (protein tyrosine phosphatase receptor type R)

Set: Pitavastatin (Calcium)_AsPC-1
Pitavastatin (Calcium) perturbation in AsPC-1 cell line (Tahoe Therapeutics)
